# Gene Changes Loc550643 Silencing GSE93292 1

Organism: Homo sapiens
Source: Enrichr library RNAseq Automatic GEO Signatures Human
Set type: genes differentially expressed between conditions of a GEO RNA-seq study

Up-regulated or higher (250):
AACS, AAMP, ACSL4, ACTN1, AFG3L2, AGRN, AHSA1, AKT1, APEH, ARHGEF2, ASMTL, ATAD3A, ATF3, ATF5, AXIN1, BAHD1, BICD2, BMS1, C12orf75, CALM1, CALR, CARNMT1, CASP7, CCDC137, CCDC69,
CCDC9, CD99, CDC25A, CDK14, CDK16, CLUH, COL4A2, COL6A1, CREB3, CSK, CTB-50L17.10, CTTN, DBN1, DCAF6, DENR, DHX37, DOCK1, EDC3, EEF1A2, EIF3B, ELP1, EMC6, ENSA, EPB41L1, EPDR1,
ERLIN1, ERLIN2, FAM174C, FAM219A, FAM32A, FAM3C, FDPS, FGFR4, FGFRL1, FLNA, FNBP1, FSCN1, FUT1, G3BP2, GANAB, GCC1, GFPT1, GLDC, GLE1, GLI1, GNA11, GNAI2, GNL1, GOLGA2, GPT2,
GRB10, GYS1, HABP4, HDAC1, HDGF, HSDL2, INSIG1, IVD, JUN, KDM2B, KDM8, KIF1C, KLC2, LL22NC03-80A10.6, LONP1, LPCAT1, LRRC4B, LRRFIP1, LTBP1, MAD1L1, MAPK6, MBOAT7, MCCC1, MCRIP2, ME1,
MED11, MESD, MEX3D, MFN1, MLF2, MPZL3, MRFAP1, MRPS34, MSN, MYBBP1A, MYO1D, MYPOP, MZT1, NAB2, NACC1, NAGA, NDUFS2, NFE2L1, NFKBIB, NFS1, NHERF2, NOC2L, NOLC1, NUDC, NUDCD3,
OGFR, OSBPL5, PAF1, PAFAH1B2, PCNX3, PDCL3, PDXP, PERP, PES1, PFKL, PIK3R2, PLA2G12A, PLEKHB2, PLRG1, POLR1E, PPP1R14B, PPP1R9B, PPP2R2A, PPP3CA, PRDX4, PREX1, PRKAR1B, PRMT6, PSMC3, PTPN11,
RABL6, RAD23A, RCC1L, RCC2, RGS16, RGS19, RNF44, RNPS1, RPS6KA2, RRBP1, RRM2, RRP12, SART1, SCN4B, SETD7, SF3B2, SH3BGR, SHB, SHLD2, SHTN1, SIPA1L2, SLC1A3, SLC41A3, SLC6A8, SMARCA1,
SMARCA2, SMARCA4, SMC1A, SMIM10L2B, SNX8, SPRYD3, SRPRA, STAT3, STK39, STK40, STXBP1, SULF1, SUN2, TACC3, TAF15, TAX1BP1, TBC1D10B, TBC1D9B, TCF3, TELO2, TGFB1, TGOLN2, TIMP3, TLE5, TMEM31,
TNFRSF12A, TNNI3, TOMM22, TOMM34, TPM4, TRAF3, TRAPPC5, TRIB3, TRIM11, TTC33, TTLL12, TUFT1, TXLNA, TXNDC12, UBE2Z, UBE3A, ULK1, VARS1, VAT1, VOPP1, VPS53, WBP11, WBP4, WWC1, XPC,
XYLT2, ZCCHC12, ZCCHC3, ZFP90, ZMYND11, ZNF138, ZNF184, ZNF204P, ZNF227, ZNF25, ZNF267, ZNF271P, ZNF354A, ZNF423, ZNF616, ZNF622, ZNF629, ZNF678, ZNF680, ZNF710, ZNF721, ZNF787, ZNF875, ZSWIM9, ZW10

Down-regulated or lower (250):
ABCC1, ABHD14A, ABHD3, ABHD4, AC025335.1, AC255361.1, ACSL6, ADAMTSL4, ADH5, AGK, AGPAT4, AMIGO1, AP3B2, ATP1B2, ATP6V0E1, ATP8B2, B4GALT5, BATF2, BCAP29, BMAL2, BMP2, C11orf24, C19orf53, C2CD2L, C3orf80,
CABP1, CAMKV, CAPN5, CAPNS1, CARMIL3, CASTOR1, CCDC167, CDC123, CDC42SE1, CDH24, CEP15, CHP1, CHRNA3, CKMT1A, CKMT1B, CMTM7, CNFN, COG2, CRMP1, CTDSPL, CXCL12, CXCR4, CYP26B1, DAG1, DGCR5,
DHCR24, DIAPH1, DRC8, DTX3L, EDEM1, EDEM2, EIF5A2, EOGT, EPN2, ESRRA, EXOSC6, FAM168A, FAM171B, FAM234B, FAM89A, FEM1A, FITM2, FMN2, FNDC5, FOXC1, FOXN4, FRMD8, FRRS1L, FUBP3, FXN,
GABRD, GALK1, GALNT10, GAS1, GDI2, GINM1, GLMP, GLRB, GNAO1, GNG4, GNPDA1, GSTK1, HAPLN3, HECTD3, HEMK2, HLA-DMB, HOXA3, HOXA5, HOXA6, HOXA7, HPCAL4, HTR1D, HYLS1, ICAM4, IDH1,
IGDCC3, IGFBP5, IL17RB, IL1R1, INHBB, ITPRIPL1, KCNC1, KCNIP3, KRTAP19-1, LIMS1, LIX1L, LLPH, LRRC20, MAP3K3, MAPK11, MARVELD1, MCAM, MFAP3, MFAP3L, MGAT5B, MITF, MLLT1, MMP11, MOB3A, MPV17,
MTSS1, MYADM, NBDY, NCAN, NCS1, NECAB3, NECAP1, NETO2, NKX1-2, NRIP3, NRM, OCLN, OGFRL1, OLFM1, OLFML2A, PAK4, PANK1, PHLDB2, PIGS, PLD6, PLEKHA1, PLLP, PLPPR2, PMP22, POMGNT2,
POPDC1, PPP1R14C, PPP1R3E, PRDX2, PRMT5, PRXL2C, PSMB9, PTPN5, RAB15, RAB26, RAB3C, RAB5C, RABIF, RASGRP2, RCN1, RGS9, RIMKLA, RIMS3, RNF216P1, RNPEPL1, RPP25, S1PR2, SARS1, SCAMP5, SCN3B,
SCUBE3, SEL1L, SERTM1, SH3BGRL2, SLC2A11, SLC2A4, SLC30A6, SLC35A4, SLC35A5, SLC35F1, SLC35G2, SLC46A1, SMG7, SMO, SNAP29, SOWAHA, SPC24, SPIRE2, SRPX, SSC4D, STAG3L5P, STEAP1, STK38, STRADB, STUM,
SUMF2, SYDE1, SYN1, SYP, SYPL2, TAF12, TANGO2, TAP1, TAPBP, TBC1D13, TBC1D20, TBCE, TBCEL, TES, TEX264, TIMM10B, TIMP2, TLCD5, TMED2, TMEM101, TMEM121B, TMEM145, TMEM151A, TMEM170A, TMEM179,
TMEM184B, TMEM198, TMEM50B, TMEM87A, TP53I11, TRAF4, TRPV4, TSPAN12, TTI1, UBE2D4, UNC5A, USP2, USP51, VAV3, WIPF1, WIPF3, WWTR1, YPEL1, ZBTB34, ZC3H3, ZDHHC22, ZDHHC9, ZIC5, ZNF428, ZNF503

Study: GSE93292
